VPS29
Homo sapiens, Harmonizome dataset CM4AI KOLF21J CRISPRi Gene Perturbation Atlas

vacuolar protein sorting 29 homolog (S. cerevisiae). This gene belongs to a group of vacuolar protein sorting (VPS) genes that, when functionally impaired, disrupt the efficient delivery of vacuolar hydrolases. The protein encoded by this gene is a component of a large multimeric complex, termed the retromer complex, which is involved in retrograde transport of proteins from endosomes to the trans-Golgi network. This VPS protein may be involved in the formation of the inner shell of the retromer coat for retrograde vesicles leaving the prevacuolar compartment. Alternative splice variants encoding different isoforms and representing non-protein coding transcripts have been found for this gene. [provided by RefSeq, Aug 2013] (NCBI Entrez Gene Database, 51699)

Set type: gene perturbation
Association: gene-gene perturbation associations by differential expression of gene A following perturbation of gene B
Measurement: gene expression by RNA-seq

Increased expression (272):
HBA2, ROBO1, PTX3, BTN1A1, PGAM2, MUC1, RAB12, HES7, SOX15, TM4SF20, VSTM2A, LRRC55, DSG4, SIGLEC1, SACK1C, GIP, GPR4, NDRG1, XPNPEP2, RNF14, LDHB, UPK3B, ENPP6, ABCC9, PDE6A,
TNFRSF13C, UCN, CHRNG, COLEC10, MSC, PML, TNC, SLC28A2, PSCA, IFI6, GMNC, LRRC61, LRRC63, MUC20, ADH6, GALR3, REM2, CHRNB3, TNFSF4, HIC1, MOGAT3, RGPD3, TUBB1, SCNN1G, GABRA1,
FBXO4, PECAM1, FBLN2, UFC1, TRIM72, SLC39A5, CA4, SFTPB, G2E3, SHISA7, GAD2, LBHD1, MAP3K4-AS1, CLXN, SMIM36, HTD2, TTLL13, ODAD1, MACROH2A2, TMOD4, ALDOB, EFNB1, FKBP6, C2orf72, CNNM2,
SEC63, DYNC2I1, MARCHF10, DUSP13B, H3C14, OR52P1, FYB2, SERTM2, MYMK, ACP4, H2BW1, CCNP, CATSPERZ, ATP5MGL, GARIN1B, MPIG6B, ACER1, SIM1, DNAAF1, SASH3, PGLYRP2, MYOT, TLR2, RPL19, DMBX1,
S1PR5, SIM2, ZIC4, KCNG2, LITAFD, IRF5, CCDC17, VCX3B, TIMD4, STX11, FMO1, CEACAM8, MUSTN1, ANO3, TMPRSS6, TMEM40, SHROOM1, TSPAN8, CMKLR1, PRDM7, HSH2D, NOXA1, OR4N2, SPAG6, FOXP2,
SH2D4B, ACADSB, HUS1B, PSKH2, COX6A2, DRD3, APBB1IP, NUPR1, LMOD2, PCDH19, SLC22A24, SLC11A1, NIPAL3, CALHM2, DACT2, CTF1, GLYATL3, C14orf93, CH25H, AMIGO2, GSTT2B, FAM50A, ARR3, NOX1, TMEM64,
THBD, FBXO40, KLK3, TCAP, SLC25A34, KLHL10, SERPINB9, PCSK1, WNT4, LRRN4, CNGB1, PDE11A, STRC, BTG4, DND1, OSTM1, DLX3, SIRPD, BEAN1, ITGA10, KCNV1, CEL, OCM, IGSF6, ZGLP1,
SCUBE3, HTR1B, FCRLB, HDAC4, TEX38, KCNK15, GRM6, PRKG1, TSPAN32, HSPB9, ZNF319, DIABLO, GNG8, IL17C, ADIRF, ROM1, FCAR, RGPD5, PPY, IL32, TRPM5, DNAH8, CLPSL1, ADGRV1, GPR179,
POPDC2, TMEM150B, CTAG2, BMX, MRPL43, TTBK1, DCAF12L1, TMEM184A, PLA2G4D, FAM161B, RHOV, APOF, SKAP1, OR6B1, ASCL2, BRI3, RPS5, MRS2, CTSV, RPSA, CACNA2D1, PDZD11, AP3S1, APELA, BTD,
GOLPH3L, CRIPTO, CLU, ESR1, WDR31, SCTR, HIF3A, VCAN, KLHL24, FUT2, ADAMTS20, SDE2, PDK1, MOB1A, NRP2, MRPL15, TSNARE1, NCAM1, AFG2A, MMD, MFAP3, ERCC3, NUDC, PLAAT3, RPL18A,
KIF13B, STK38L, LAMC1, RPS29, RPL3, FBL, SMC3, USP27X, ADAMTSL1, CHODL, UBE3B, NBEA, FLT1, PIN1, RFFL, TMEM222, QPRT, ACOX1, KRTCAP2, SOCS1, SOX2, NPC1

Decreased expression (131):
COMT, BRAP, DNAL1, EPM2A, ANKFN1, INPP4B, SLC12A9, ZNF326, SULT4A1, FSTL5, MT1X, ZBTB8A, AKR1E2, GLOD4, PAQR4, ACOT6, PDE6B, TPH2, GRIN2D, PDE3B, TENT2, SNRPD1, LDLRAD3, LUC7L2, HDAC7,
EMID1, ADARB2, ZCCHC17, SLC41A2, BST2, ENG, DACH1, PIANP, SLC27A6, FST, HDAC2, CLDN18, PHEX, SPDYE1, PPP6R2, ROBO3, CD164L2, TEDC1, NHLH1, MROH6, KRT86, FKBP2, SULT1A2, SPOCD1, TRMO,
GGTA1, C5orf58, TOX2, STAR, SCRG1, IZUMO4, LYSMD1, ARHGEF38, TMEM233, IAPP, EID3, CFAP43, ENPP3, OVOL1, PABPC1L2B, ARAP2, AOC2, ACAN, JPH2, WDR72, CNBD1, RNF112, GET4, HNRNPD, TMEM139,
RUMY3, PLEKHN1, AMH, GPHA2, LOXHD1, INSL3, MRO, PLA2G15, RNF34, PFKFB2, PODNL1, H2AC7, IRGQ, SLC1A4, ANKS6, TRUB1, MBOAT1, IQCK, TIMM8A, ZC3H14, MORN3, C1orf56, GDF15, KYAT3, COL4A3,
STIL, GTF2A1, ANAPC11, CTIF, WBP11, ZNF653, CDC42EP4, AHNAK, SLC35C1, KCNQ4, KLC2, PPIH, RNF212B, WDR24, ZNF862, TDRD7, VPS29, SRP9, SERP1, R3HDM2, GPCPD1, ZNF511, AK4, STK16, FKBP4,
TMEM205, HDDC2, LRRC37A3, CORO2B, NUS1, CENPT
